Gene list: HRH1 knockdown 96h MCF7
Species: Homo sapiens
Database: Enrichr library L1000 Kinase and GPCR Perturbations
Set type: genes differentially expressed after knockdown, knockout, mutation or overexpression of the named gene
Resource: https://clue.io/

Up-regulated or higher (300):
MYT1L, ZFTA, ROGDI, ANKMY1, NYX, A4GNT, CARD14, TXNDC15, SNX15, SLC9A5, NUBP2, RAVER2, TLN2, PCDH11X, B4GALT7, FBXO4, FASLG, BPNT2, ASTN2, PURG, IDO1, KLRA1P, CORT, OPLAH, SKIC8,
INTS1, NBR1, TGFA, ERG28, GRM7, TSC1, ZNF484, PDE12, N4BP2L2-IT2, PDLIM4, PCYT2, FAM3A, TMX2, PKD2L2, RNF17, WEE1, IGHG1, VSX1, ABCB8, PTPN1, GNAI1, PAX2, CTAGE11P, ZNF702P, NOS3,
FHIP2B, TAS2R3, TRAPPC9, BCO1, SMIM2, VAV3, USP29, HTR2B, CACNA1I, SREK1, RPP38, PYCR3, HR44, TOR1B, ZFHX2, LTBP3, GPER1, MGAT4C, TBX6, DCTN6, H2BC21, DNM1, LYRM4, ERC2-IT1, PPBPP2,
ORAI3, ARSD, ZNF611, CDKN2A, AP4E1, EPHA7, EHD4, SLC12A3, GLP1R, SETD4, PFDN6, LINC00115, ZNRD2, THTPA, LGALS13, CCT6B, MSTN, XYLB, ALDOAP2, CBLIF, HIF1A, REPS1, DRICH1, PEX5, MAMLD1,
GPR85, SLC5A4, C2CD2, CPT2, KCNK13, SCAND2P, PTTG2, TMC7, BTF3P11, HHLA2, USP49, APBB2, PRKN, MCCC1, RRP8, PRKAA2, PSMG1, ZNF318, ZNF471, SLC66A2, NEUROG2, CYP2A7P1, MNAT1, CA6, LOC729799,
HAGH, ZBTB33, GARNL3, GNAT1, SDHB, SLC4A1AP, KAT6B, G3BP1, RERGL, PPP4R4, SEMA3F, KPNA6, FMO6P, TACR1, PAFAH1B2, LZTS1, BNIP3, NAGLU, MYO15A, RCOR3, TAS2R4, ENPEP, SAFB, MAGEB1, TPM2,
KLHL25, KIAA0087, TSSK2, ATP5PF, SH2D4A, ARHGEF40, JMJD7, PPP2R5A, RPS15, TMEM8B, HOXD9, RNF8, EEF1A2, RAB1B, TTTY2, GNA14, PRPH2, LMF1, AKAP1, FNBP1L, BAG1, ASRGL1, ZP2, TMED1, NMBR,
CASP2, GNL3L, TK2, ITGA2, SEPTIN4, XCR1, TEX264, CDH10, PSMB2, PLEKHS1, HERPUD1, STXBP1, PIGK, SLC25A46, ZCCHC10, ATXN3, NPY6RP, ATG12, CPED1, CMKLR2, EIF3I, SAFB2, ITPRID2, KCNJ4, CTBP1,
ZSCAN32, RNF187, ABHD5, NDUFB5, OPHN1, KANK1, RBKS, SLC15A1, C22orf31, HOXD12, SERINC1, ASMTL-AS1, ST20, RCL1, CCIN, CHIA, SPMAP2, LMBRD1, POLL, FAM90A1, TMEM223, SPEG, SNRNP27, FLJ20712, MZF1,
MBTPS1, SDR39U1, ZNF202, LRIT1, ADAMTS6, FOS, SCN5A, TMC6, ADAMTS8, CUBN, CSTF2, STRA13, COA4, CATR1, WHR1, SPOCK3, ENGASE, PIGB, RPL36, CBARP, MYEF2, PACC1, PLA2R1, PRKAR2A, RNF122,
TECTA, ELMO2, VPS13B, APLNR, IFFO1, H3C10, PITPNC1, EPB41L5, NAIP, MMP17, SECTM1, ZPR1P1, GPR6, LILRA5, IBTK, CYP2F1, AJAP1, CTSK, SIKE1, PPIEL, ZNF214, MYO7B, PLEKHA2, IFNA14, NDUFAF1,
SNX1, PPARD, RIOK3, EBNA1BP2, BCAS4, FSTL4, LRP5L, PTP4A3, UCP1, FAM50B, MTREX, MFAP3L, GRK1, NPHP1, KIAA0509, KIF26B, HNRNPA3P1, FBXW10B, BZW2, PIEZO1, APOL5, KRT37, OTOF, LRRC61, SLC45A2

Down-regulated or lower (300):
ATP5MC2, BCAN, RAB6A, KCTD9, CDC25A, POLR2I, MYD88, TRA2B, SMURF1, CD72, FAIM, ALDH3A2, RPH3A, QKI, CD2AP, WDR4, PLCH1, GSK3A, BARD1, GPR31, MAB21L4, CUL3, TIMM9, SSBP3, BRCC3,
SLC12A4, HPSE, VASH1, GABPA, TMPRSS11D, OCM2, PTGES3, TJP1, ZNF430, SPAG5, ARSB, MSH3, FUT9, NKX2-8, CCKAR, ELAC2, EIF4H, LIMK1, KLHL1, ABCB6, AKAP8L, PPP2R5E, FRK, LMTK2, SIRT6,
DSN1, SLC18A1, TPRA1, LDB3, SMG7, PDZD7, TP53BP1, CAMK2G, EDEM3, H2BC5, PIMREG, SRD5A1, CERNA1, DDX24, RPA1, CYB5A, TMEM184C, MTERF1, CD200, CACNA1F, RASSF8, CFP, DPEP2, STK16, SLC22A5,
RAD54L, ZNF10, CD160, RALB, LIN7A, PRDM1, PGD, SS18L2, PARD6B, DCX, EIF6, RECQL5, GFPT1, WDR11, FLJ21369, RBM34, WRAP53, CYP20A1, MYBPC3, RAB3B, TAB2, ASPM, TRIM46, ZNF12, PARP4,
NF2, IFNGR2, CTDSP2, RBM7, FBXO42, ANXA11, KIF11, DGCR5, BRD7P3, UBR7, IL36RN, SREK1IP1, MAGEB4, NEDD8, SNAPC2, NFYA, MAPKAPK3, PAX1, ATXN7L1, COX10, CHD3, NRF1, COLGALT1, UBE2M, UBTF,
SEMA3A, CEACAM5, REV1, GP9, CAPN10, NBPF10, CDKL5, MLH3, CRBN, CADM4, ITSN2, FAM153A, EIF2D, TBX19, SPTAN1, REEP5, AARS1, RPS6, E2F1, QRICH1, ARHGAP1, OLFM1, LATS1, KLK2, XRCC5,
ZMIZ2, SEC23A, SERPINB8, RPSA, NR1H4, CHRNB4, LOC100505960, GSS, FLII, PREX2, DENND6B, PAGR1, SMPDL3B, ELAC1, DCLRE1B, NECTIN1, RARS2, RNF185, ZDHHC3, MYO1B, KANK3, SRR, AAR2, RALGPS2, CASP10,
SPOUT1, ALOXE3, PLEKHG6, BBS4, KIF2C, ARHGAP11A, C2orf72, KRT35, CHAF1A, PRSS23, G6PC1, TTLL4, GOLGA2, SPIB, SLC5A6, ONECUT1, PVT1, RBMY2FP, OCLN, CSPG5, PPP1R14D, ELK4, SMG5, TOM1L2, ZNF813,
ADD1, CSNK1G1, VPS39, TSKS, CHRNA6, TMEM50A, RASSF9, ELAVL4, SCML2, TUBB1, CENPF, LBR, OS9, PCNA, NLGN4Y, ARHGAP44, ENTPD5, PKMYT1, MYH11, PIGT, MAP3K10, PPM1F, CSK, SPTBN4, ARHGEF11,
ZC3H15, ANG, IL37, BLCAP, ZNF407, IFIH1, PPEF1, ARPC1B, HS3ST3B1, ABCD3, NUP58, CDK4, EXTL3, CYB561D2, IMMT, CEBPE, CHRNA1, RCE1, GABRA6, CHD5, PML, RBM15, KLRD1, DAD1, DYNC1LI1,
MATN4, OBP2A, NCAPG2, KIAA1549L, SETD1B, MMP19, PDS5B, RPS3, HYAL3, DCLRE1A, PCDH12, CCDC82, KCNH1, NSFL1C, DLEU2, SLC6A11, HJURP, SNTB2, NAALADL1, GPN1, EXOC3, BUB1, EDDM3B, DPY19L1P1, CHEK2,
KCTD7, PPP1R3A, PBK, KPNA3, UNC93A, CGGBP1, RFXAP, APC2, ICAM4, MON1B, ZFR2, SUMO2, KLK3, TMEM230, TAP1, KCNH6, SPRED2, TBR1, RAF1, ITGAE, GNPDA1, NELFA, XPO1, NUP188, RBPJ
